# Genes Changed In Pons Of 18 Week Old WT Mice Vs Atxn 1 154Q/2Q Mice Both Treated With Vehicle GSE114674

Organism: Homo sapiens
Source: Enrichr library HDSigDB Human 2021
Set type: gene signatures collected for Huntington's disease research
Resource: https://www.hdinhd.org/

Genes (56):
ACADM ADARB2 APOO ATG4A ATP5MK CAB39L CARTPT CDC42EP4 CDH22 CDKN1C CDYL2 CIT CNTNAP5 CTNNAL1 CUL4B DCHS2 DOK3 DOK6 FAT3 GGH GPAM GTF2F2 HIPK2 HMGN5 IFT74
IGSF21 KCNC1 KIF21B KIF5A LARP1B MTSS2 MYCBP NECTIN1 NKAIN1 NOTCH3 NPTX2 NT5C1A OPRM1 PDIA3 PON2 PRAG1 PRKCQ PRPS2 PTS SHC3 SLC15A2 SLC6A6 SYN3 TBC1D16 THYN1
TMEM220 TMEM59 TRAPPC6B UQCRB WDR72 ZFHX2

Study: GSE114674
